# tracazolate-7339

Organism: Homo sapiens
Source: Harmonizome dataset CMAP Signatures of Differentially Expressed Genes for Small Molecules
Set type: small molecule perturbation
Association: gene-small molecule associations by differential expression of gene following small molecule perturbation
Measurement: gene expression by microarray

Increased expression (99):
ACACB, AKAP8L, ALDH1L1, AP3S2, ARHGEF12, ARHGEF2, ARR3, ASPHD1, ATF3, ATOSB, BTF3P11, C8ORF60, CACNA1H, CASP2, CCDC28B, CHAC1, COL1A1, CRELD1, CTNS, CYLD, DDIT3, DDIT4, DFFB, DNAJC4, DRC9,
DUSP1, EGFL7, EGR1, EHBP1L1, ERCC2, ETV5, FAM120C, FAM184A, FASTKD2, FBXL8, FRK, GAMT, GM2A, GNL3L, GOSR1, GTF3C5, HBEGF, HBS1L, HERC5, HLA-C, HMOX1, IFIT1, INHBE, KLF6, KRT13,
LINC03124, LMBR1L, MAFF, MSI1, NF1, OASL, OSGIN1, PCGF3, PDE6B, PLPP3, PMAIP1, PML, POLL, POMT2, PPP1R15A, PRDM12, PTK6, PXN, PYCR3, RAB30, RABGAP1L, RALGPS1, RFPL2, RHBDD3, RIGI,
RND1, RRAGD, RTN2, SBF1, SECTM1, SH3TC1, SLC7A11, SLC9D1, SOS2, SPATS2L, SRCAP, SRSF7, SUGP1, TBC1D5, TBKBP1, TNFAIP3, TNK1, TRAK1, USP22, VEGFA, VPS37A, WAS, XYLB, ZNF821

Decreased expression (97):
ABCC4 ABHD17B ACYP2 ARHGAP11A ARMC6 ASH1L ATAD3A ATP11B B4GALNT1 BACE1 BCL11B BMP4 BTF3P12 CCDC85C CDCA8 CIC CRBN CYP26A1 DACH1 DYSF EAF2 ECHDC1 EFHC1 EXD3 FAM131A
FGGY FKBP10 FLT4 FOXA1 GAREM1 HIVEP3 HOXC13 HPN HTR1E IFI6 IFITM1 LHX1 LMNB1 MANEA MAPKBP1 MBIP MC1R MFSD11 MFSD12 MORC3 MRM1 MRPL44 NEK11 NPY1R NT5DC3
NXPH4 OLFML2A OTUD3 PCDHB3 PCSK7 PDZK1 PELI1 PHLPP1 PIM2 PIP5K1C PMM1 POLR1E PRKX RAB32 RAMP1 RANGRF RNASEL RPRM SCHIP1 SLC25A22 SLC38A10 SLC46A3 SNAI2 STAG3L4 TINF2
TMC7 TMEM121 TMEM209 TSPAN1 TUBGCP5 TUT1 USP36 VPS39 WWC2 XRCC3 YJU2 ZMAT5 ZNF16 ZNF205 ZNF219 ZNF324 ZNF432 ZNF506 ZNF573 ZNF574 ZNF701 ZNF747
